Set: CPC006 VCAP 24H-su11652-10.0
Species: Homo sapiens
Database: Enrichr library LINCS L1000 Chem Pert
Set type: genes differentially expressed after treatment with a drug or compound
Resource: https://clue.io/

Up-regulated or higher (81):
- OAT (ornithine aminotransferase)
- TAX1BP1 (Tax1 binding protein 1)
- ALDH3A2 (aldehyde dehydrogenase 3 family member A2)
- DLEC1 (DLEC1 cilia and flagella associated protein)
- EPS8 (EGFR pathway substrate 8, signaling adaptor)
- ZNF132 (zinc finger protein 132)
- DTNA (dystrobrevin alpha)
- CCDC6 (coiled-coil domain containing 6)
- NPBWR2 (neuropeptides B and W receptor 2)
- IER3 (immediate early response 3)
- TCP10L3 (t-complex 10 like 3 (pseudogene))
- MAP4K5 (mitogen-activated protein kinase kinase kinase kinase 5)
- KRT4 (keratin 4)
- PNMA2 (PNMA family member 2)
- ABI2 (abl interactor 2)
- BMP3 (bone morphogenetic protein 3)
- SFRP1 (secreted frizzled related protein 1)
- AHR (aryl hydrocarbon receptor)
- CAPRIN1 (cell cycle associated protein 1)
- GUF1 (GTP binding elongation factor GUF1)
- ZWINT (ZW10 interacting kinetochore protein)
- CA4 (carbonic anhydrase 4)
- ZXDB (zinc finger X-linked duplicated B)
- TPI1 (triosephosphate isomerase 1)
- SIRT3 (sirtuin 3)
- TM6SF1 (transmembrane 6 superfamily member 1)
- HAVCR1 (hepatitis A virus cellular receptor 1)
- NPM3 (nucleophosmin/nucleoplasmin 3)
- ZC3H7B (zinc finger CCCH-type containing 7B)
- NRF1 (nuclear respiratory factor 1)
- ARHGAP33 (Rho GTPase activating protein 33)
- RGS9 (regulator of G protein signaling 9)
- GNAT1 (G protein subunit alpha transducin 1)
- DCAF11 (DDB1 and CUL4 associated factor 11)
- PMP22 (peripheral myelin protein 22)
- CLEC16A (C-type lectin domain containing 16A)
- NR4A3 (nuclear receptor subfamily 4 group A member 3)
- XBP1 (X-box binding protein 1)
- IMPDH1 (inosine monophosphate dehydrogenase 1)
- GPD2 (glycerol-3-phosphate dehydrogenase 2)
- TNFRSF11B (TNF receptor superfamily member 11b)
- FUBP1 (far upstream element binding protein 1)
- TBC1D1 (TBC1 domain family member 1)
- LMO4 (LIM domain only 4)
- IL12A (interleukin 12A)
- UCP3 (uncoupling protein 3)
- TM9SF1 (transmembrane 9 superfamily member 1)
- CLOCK (clock circadian regulator)
- ALOX5AP (arachidonate 5-lipoxygenase activating protein)
- PIP (prolactin induced protein)
- NR0B2 (nuclear receptor subfamily 0 group B member 2)
- HOXB8 (homeobox B8)
- NPM1 (nucleophosmin 1)
- NR0B1 (nuclear receptor subfamily 0 group B member 1)
- PCBD1 (pterin-4 alpha-carbinolamine dehydratase 1)
- HDAC6 (histone deacetylase 6)
- JPT2 (Jupiter microtubule associated homolog 2)
- ITCH (itchy E3 ubiquitin protein ligase)
- FERMT2 (FERM domain containing kindlin 2)
- HBB (hemoglobin subunit beta)
- ATF2 (activating transcription factor 2)
- PDE4DIP (phosphodiesterase 4D interacting protein)
- ITGBL1 (integrin subunit beta like 1)
- OCEL1 (occludin/ELL domain containing 1)
- IL16 (interleukin 16)
- MELK (maternal embryonic leucine zipper kinase)
- ASMTL (acetylserotonin O-methyltransferase like)
- WASHC3 (WASH complex subunit 3)
- CAST (calpastatin)
- ADAMTS8 (ADAM metallopeptidase with thrombospondin type 1 motif 8)
- PIGF (phosphatidylinositol glycan anchor biosynthesis class F)
- APOF (apolipoprotein F)
- AASS (aminoadipate-semialdehyde synthase)
- YIF1B (Yip1 interacting factor homolog B, membrane trafficking protein)
- ADCK2 (aarF domain containing kinase 2)
- MYCBP (MYC binding protein)
- CAPN10 (calpain 10)
- ARHGAP35 (Rho GTPase activating protein 35)
- HTR5A (5-hydroxytryptamine receptor 5A)
- DPYSL4 (dihydropyrimidinase like 4)
- DNMT1 (DNA methyltransferase 1)

Down-regulated or lower (51):
DENR, ENPP1, CR2, CCNH, ASGR2, TRAM2, CALR, AKR1C1, SRC, CTSD, SCARB1, APEH, APOC4, BABAM2, GRB14, CASP10, HOXD10, SATB1, FERMT2, PPP2R5A, DAXX, CIB2, THAP11, ADRB2, GYS1,
ART3, SEC61A2, PRKACA, ATP2B2, ADD3, RETREG2, CDC42, RECK, ATP6V0A2, CROCC, NIBAN1, SNTB2, CHKA, CDC14B, SDHAF3, ZC2HC1C, ANKRD36BP2, BMP5, YRDC, MYL9, YJU2, CNOT4, NDUFAF5, OXCT1, GABRG2,
CETN3
